Gene list: Gallic acid (hydrate)_J82
Species: Homo sapiens
Database: Harmonizome dataset Tahoe Therapeutics Tahoe 100M Perturbation Atlas
Description: Gallic acid (hydrate) perturbation in J82 cell line (Tahoe Therapeutics)
Set type: drug perturbation
Association: gene-drug perturbation associations by differential expression of gene following drug perturbation
Measurement: gene expression by RNA-seq

Increased expression (100):
- PLOD2 (procollagen-lysine,2-oxoglutarate 5-dioxygenase 2)
- UGCG (UDP-glucose ceramide glucosyltransferase)
- HSP90AB1 (heat shock protein 90 alpha family class B member 1)
- HSP90AA1 (heat shock protein 90 alpha family class A member 1)
- FTL (ferritin light chain)
- HSP90B1 (heat shock protein 90 beta family member 1)
- MT2A (metallothionein 2A)
- PDIA3 (protein disulfide isomerase family A member 3)
- SET (SET nuclear proto-oncogene)
- UBA6 (ubiquitin like modifier activating enzyme 6)
- KTN1 (kinectin 1)
- UACA (uveal autoantigen with coiled-coil domains and ankyrin repeats)
- ZNF841 (zinc finger protein 841)
- KMT2E (lysine methyltransferase 2E (inactive))
- TPM3 (tropomyosin 3)
- TSC22D2 (TSC22 domain family member 2)
- ANXA1 (annexin A1)
- NUP58 (nucleoporin 58)
- ZNF292 (zinc finger protein 292)
- ENO1 (enolase 1)
- SLC2A3 (solute carrier family 2 member 3)
- NPM1 (nucleophosmin 1)
- HSPD1 (heat shock protein family D (Hsp60) member 1)
- BNIP3 (BCL2 interacting protein 3)
- JUN (Jun proto-oncogene, AP-1 transcription factor subunit)
- AKAP12 (A-kinase anchoring protein 12)
- CCNL1 (cyclin L1)
- HILPDA (hypoxia inducible lipid droplet associated)
- RBPJ (recombination signal binding protein for immunoglobulin kappa J region)
- ADM (adrenomedullin)
- PPP1R15A (protein phosphatase 1 regulatory subunit 15A)
- ADAM9 (ADAM metallopeptidase domain 9)
- BHLHE40 (basic helix-loop-helix family member e40)
- FXR1 (FMR1 autosomal homolog 1)
- SPAG9 (sperm associated antigen 9)
- SYNE2 (spectrin repeat containing nuclear envelope protein 2)
- APLP2 (amyloid beta precursor like protein 2)
- MSN (moesin)
- RPL23 (ribosomal protein L23)
- MYH9 (myosin heavy chain 9)
- ATP13A3 (ATPase 13A3)
- NAP1L1 (nucleosome assembly protein 1 like 1)
- RIOK3 (RIO kinase 3)
- BRD2 (bromodomain containing 2)
- HNRNPA2B1 (heterogeneous nuclear ribonucleoprotein A2/B1)
- B2M (beta-2-microglobulin)
- DTNA (dystrobrevin alpha)
- CENPF (centromere protein F)
- ERO1A (endoplasmic reticulum oxidoreductase 1 alpha)
- EPB41L2 (erythrocyte membrane protein band 4.1 like 2)
- GPRC5A (G protein-coupled receptor class C group 5 member A)
- USP3 (ubiquitin specific peptidase 3)
- ZFP36L1 (ZFP36 like 1 zinc finger CCCH-type)
- PLIN2 (perilipin 2)
- QKI (QKI, KH domain containing RNA binding)
- RYBP (RING1 and YY1 binding protein)
- FTH1 (ferritin heavy chain 1)
- ANP32B (acidic nuclear phosphoprotein 32 family member B)
- PDS5B (PDS5 cohesin associated factor B)
- HNRNPR (heterogeneous nuclear ribonucleoprotein R)
- WSB1 (WD repeat and SOCS box containing 1)
- TPD52 (tumor protein D52)
- TOP2A (DNA topoisomerase II alpha)
- KIF5B (kinesin family member 5B)
- EIF4G1 (eukaryotic translation initiation factor 4 gamma 1)
- RND3 (Rho family GTPase 3)
- HNRNPU (heterogeneous nuclear ribonucleoprotein U)
- RPS6 (ribosomal protein S6)
- MATR3 (matrin 3)
- PLK2 (polo like kinase 2)
- DENND4C (DENN domain containing 4C)
- EZR (ezrin)
- CANX (calnexin)
- YBX1 (Y-box binding protein 1)
- GOLGA4 (golgin A4)
- TPR (translocated promoter region, nuclear basket protein)
- PCBP2 (poly(rC) binding protein 2)
- DPM1 (dolichyl-phosphate mannosyltransferase subunit 1, catalytic)
- DNAJA1 (DnaJ heat shock protein family (Hsp40) member A1)
- RNF145 (ring finger protein 145)
- LIMA1 (LIM domain and actin binding 1)
- ELL2 (elongation factor for RNA polymerase II 2)
- RSRC2 (arginine and serine rich coiled-coil 2)
- KIF13A (kinesin family member 13A)
- ARRDC3 (arrestin domain containing 3)
- WAC (WW domain containing adaptor with coiled-coil)
- RLF (RLF zinc finger)
- NUCKS1 (nuclear casein kinase and cyclin dependent kinase substrate 1)
- HMGB2 (high mobility group box 2)
- FOSL1 (FOS like 1, AP-1 transcription factor subunit)
- DSTN (destrin, actin depolymerizing factor)
- PTPRJ (protein tyrosine phosphatase receptor type J)
- TNFAIP3 (TNF alpha induced protein 3)
- RPS12 (ribosomal protein S12)
- ESYT2 (extended synaptotagmin 2)
- HNRNPA1 (heterogeneous nuclear ribonucleoprotein A1)
- ABTB2 (ankyrin repeat and BTB domain containing 2)
- EGLN1 (egl-9 family hypoxia inducible factor 1)
- MAP4K5 (mitogen-activated protein kinase kinase kinase kinase 5)
- USP12 (ubiquitin specific peptidase 12)

Decreased expression (100):
FN1, NALF1, HLA-B, EXT1, ABI3BP, SERPINE1, CD44, GLIS3, PHLDB2, AHNAK, PHACTR1, GAPDH, OSMR, ACTG1, RBMS3, ARFGEF2, F3, COL5A1, ZBTB20, HLA-C, PALM2AKAP2, SEMA5A, TUBB, POSTN, TMSB10,
NAMPT, FLNB, DCBLD2, STARD13, FSTL1, UGGT2, GNB1, SMURF2, SLC12A8, FLNA, RAB7A, ZNF804A, PRRC2B, SLIT2, PLCB4, PODXL, PTPRF, IARS1, SIPA1L3, ZXDC, SEC61A1, SAMD12, FOXP1, SENP5, GOLGA3,
CLTC, ADAMTS6, TFPI, SCFD2, SBF2, CCND1, MICAL2, STAU1, VCL, RALY, ZMYND8, DPYD, SLC38A2, CTSD, SDK1, VPS53, DLG1, LARP4B, MON2, LOC112694756, HM13, MAP4, ZNFX1, TMEM263, CDKAL1,
CCBE1, CDK13, CASK, TENM3, ATG7, BRIP1, FUS, FNIP1, TLN1, LOXL2, SRGAP1, EEFSEC, TPM1, RPS6KC1, NUP214, DIAPH3, PARD3B, CALU, HEG1, UBR4, TAS2R14, BLZF1, ZNF432, MAML2, PTPRG
